# Carbamazepine_NCI-H2030

Organism: Homo sapiens
Source: Harmonizome dataset Tahoe Therapeutics Tahoe 100M Perturbation Atlas
Set type: drug perturbation
Association: gene-drug perturbation associations by differential expression of gene following drug perturbation
Measurement: gene expression by RNA-seq

Carbamazepine perturbation in NCI-H2030 cell line (Tahoe Therapeutics)

Increased expression (100):
- PABPC1 (poly(A) binding protein cytoplasmic 1)
- TXNRD1 (thioredoxin reductase 1)
- HSP90AB1 (heat shock protein 90 alpha family class B member 1)
- HNRNPA2B1 (heterogeneous nuclear ribonucleoprotein A2/B1)
- HSPA8 (heat shock protein family A (Hsp70) member 8)
- RPS4Y1 (ribosomal protein S4 Y-linked 1)
- HNRNPU (heterogeneous nuclear ribonucleoprotein U)
- NPM1 (nucleophosmin 1)
- WDR43 (WD repeat domain 43)
- MYH9 (myosin heavy chain 9)
- HNRNPA1 (heterogeneous nuclear ribonucleoprotein A1)
- SPTBN1 (spectrin beta, non-erythrocytic 1)
- PPP1R15A (protein phosphatase 1 regulatory subunit 15A)
- TFPI2 (tissue factor pathway inhibitor 2)
- PM20D1 (peptidase M20 domain containing 1)
- ERRFI1 (ERBB receptor feedback inhibitor 1)
- TPM3 (tropomyosin 3)
- ITGB1 (integrin subunit beta 1)
- EEF2 (eukaryotic translation elongation factor 2)
- RTN4 (reticulon 4)
- CRIM1 (cysteine rich transmembrane BMP regulator 1)
- RAD21 (RAD21 cohesin complex component)
- RPL7 (ribosomal protein L7)
- GRAMD1B (GRAM domain containing 1B)
- FGB (fibrinogen beta chain)
- CANX (calnexin)
- CALR (calreticulin)
- NAMPT (nicotinamide phosphoribosyltransferase)
- RPL19 (ribosomal protein L19)
- RPL4 (ribosomal protein L4)
- SYNCRIP (synaptotagmin binding cytoplasmic RNA interacting protein)
- SF3B2 (splicing factor 3b subunit 2)
- TM4SF1 (transmembrane 4 L six family member 1)
- YWHAE (tyrosine 3-monooxygenase/tryptophan 5-monooxygenase activation protein epsilon)
- PPP3CA (protein phosphatase 3 catalytic subunit alpha)
- SLC2A3 (solute carrier family 2 member 3)
- APP (amyloid beta precursor protein)
- KLF6 (KLF transcription factor 6)
- EIF3H (eukaryotic translation initiation factor 3 subunit H)
- KHDC4 (KH domain containing 4, pre-mRNA splicing factor)
- CYRIB (CYFIP related Rac1 interactor B)
- ILF2 (interleukin enhancer binding factor 2)
- EEF1G (eukaryotic translation elongation factor 1 gamma)
- ANLN (anillin, actin binding protein)
- TPX2 (TPX2 microtubule nucleation factor)
- ECT2 (epithelial cell transforming 2)
- DENND4A (DENN domain containing 4A)
- HYOU1 (hypoxia up-regulated 1)
- ARL5B (ARF like GTPase 5B)
- FAM168A (family with sequence similarity 168 member A)
- DSCAM (DS cell adhesion molecule)
- LRPPRC (leucine rich pentatricopeptide repeat containing)
- CAPZA2 (capping actin protein of muscle Z-line subunit alpha 2)
- WBP11 (WW domain binding protein 11)
- RHEB (Ras homolog, mTORC1 binding)
- YBX3 (Y-box binding protein 3)
- LAPTM4A (lysosomal protein transmembrane 4 alpha)
- PSMD14 (proteasome 26S subunit, non-ATPase 14)
- OSBPL9 (oxysterol binding protein like 9)
- YME1L1 (YME1 like 1 ATPase)
- DNAJC5 (DnaJ heat shock protein family (Hsp40) member C5)
- SEMA3C (semaphorin 3C)
- NOL10 (nucleolar protein 10)
- KDM3A (lysine demethylase 3A)
- ACIN1 (apoptotic chromatin condensation inducer 1)
- EIF4A1 (eukaryotic translation initiation factor 4A1)
- PFDN2 (prefoldin subunit 2)
- DYNC1H1 (dynein cytoplasmic 1 heavy chain 1)
- RRM2 (ribonucleotide reductase regulatory subunit M2)
- XPO1 (exportin 1)
- ATP5F1B (ATP synthase F1 subunit beta)
- ACACA (acetyl-CoA carboxylase alpha)
- SPAG5 (sperm associated antigen 5)
- PRKAR1A (protein kinase cAMP-dependent type I regulatory subunit alpha)
- CTNNBL1 (catenin beta like 1)
- RBM8A (RNA binding motif protein 8A)
- NUP58 (nucleoporin 58)
- NOLC1 (nucleolar and coiled-body phosphoprotein 1)
- PRKDC (protein kinase, DNA-activated, catalytic subunit)
- JAK1 (Janus kinase 1)
- FXR1 (FMR1 autosomal homolog 1)
- SUPT5H (SPT5 homolog, DSIF elongation factor subunit)
- USP3 (ubiquitin specific peptidase 3)
- HNRNPM (heterogeneous nuclear ribonucleoprotein M)
- ACLY (ATP citrate lyase)
- AKAP12 (A-kinase anchoring protein 12)
- LANCL1 (LanC like glutathione S-transferase 1)
- CASC3 (CASC3 exon junction complex subunit)
- SPAG9 (sperm associated antigen 9)
- FLNA (filamin A)
- PSMD2 (proteasome 26S subunit ubiquitin receptor, non-ATPase 2)
- IST1 (IST1 factor associated with ESCRT-III)
- HNRNPA3 (heterogeneous nuclear ribonucleoprotein A3)
- FBL (fibrillarin rRNA 2'-O-methyltransferase)
- CCT5 (chaperonin containing TCP1 subunit 5)
- RPS7 (ribosomal protein S7)
- EPB41L2 (erythrocyte membrane protein band 4.1 like 2)
- RPL3 (ribosomal protein L3)
- TRA2B (transformer 2 beta homolog)
- EEF1A1 (eukaryotic translation elongation factor 1 alpha 1)

Decreased expression (100):
- MT2A (metallothionein 2A)
- GAPDH (glyceraldehyde-3-phosphate dehydrogenase)
- ROBO2 (roundabout guidance receptor 2)
- PDE4D (phosphodiesterase 4D)
- ERO1A (endoplasmic reticulum oxidoreductase 1 alpha)
- FTH1 (ferritin heavy chain 1)
- THSD4 (thrombospondin type 1 domain containing 4)
- TMSB10 (thymosin beta 10)
- DOCK4 (dedicator of cytokinesis 4)
- IGFBP3 (insulin like growth factor binding protein 3)
- PITPNC1 (phosphatidylinositol transfer protein cytoplasmic 1)
- FTL (ferritin light chain)
- ACTG1 (actin gamma 1)
- FMNL2 (formin like 2)
- FNDC3B (fibronectin type III domain containing 3B)
- BASP1 (brain abundant membrane attached signal protein 1)
- PARD3 (par-3 family cell polarity regulator)
- RPS6 (ribosomal protein S6)
- HLA-B (major histocompatibility complex, class I, B)
- RPL23 (ribosomal protein L23)
- PLOD2 (procollagen-lysine,2-oxoglutarate 5-dioxygenase 2)
- S100A6 (S100 calcium binding protein A6)
- EGFR (epidermal growth factor receptor)
- IMMP2L (inner mitochondrial membrane peptidase subunit 2)
- RBM25 (RNA binding motif protein 25)
- RPLP1 (ribosomal protein lateral stalk subunit P1)
- IGF2 (insulin like growth factor 2)
- NDRG1 (N-myc downstream regulated 1)
- RPS8 (ribosomal protein S8)
- KTN1 (kinectin 1)
- ARHGAP26 (Rho GTPase activating protein 26)
- NFAT5 (nuclear factor of activated T cells 5)
- P4HB (prolyl 4-hydroxylase subunit beta)
- FLNB (filamin B)
- RPL35A (ribosomal protein L35a)
- IER3 (immediate early response 3)
- LOC102724023 (glutamine amidotransferase class 1 domain containing 3B)
- KCNMA1 (potassium calcium-activated channel subfamily M alpha 1)
- PYGL (glycogen phosphorylase L)
- SIPA1L1 (signal induced proliferation associated 1 like 1)
- SAMD4A (sterile alpha motif domain containing 4A)
- LDHA (lactate dehydrogenase A)
- RAB7A (RAB7A, member RAS oncogene family)
- TBC1D8 (TBC1 domain family member 8)
- EIF1 (eukaryotic translation initiation factor 1)
- MAML3 (mastermind like transcriptional coactivator 3)
- NEBL (nebulette)
- GBE1 (1,4-alpha-glucan branching enzyme 1)
- PFN1 (profilin 1)
- PTPRM (protein tyrosine phosphatase receptor type M)
- POTEF (POTE ankyrin domain family member F)
- VPS13B (vacuolar protein sorting 13 homolog B)
- ITCH (itchy E3 ubiquitin protein ligase)
- CALM1 (calmodulin 1)
- S100A10 (S100 calcium binding protein A10)
- TPT1 (tumor protein, translationally-controlled 1)
- TRIO (trio Rho guanine nucleotide exchange factor)
- SHANK2 (SH3 and multiple ankyrin repeat domains 2)
- IL6 (interleukin 6)
- HLA-A (major histocompatibility complex, class I, A)
- RPS19 (ribosomal protein S19)
- RPL31 (ribosomal protein L31)
- SERPINE2 (serpin family E member 2)
- DOCK5 (dedicator of cytokinesis 5)
- GOLGA4 (golgin A4)
- PHLDB2 (pleckstrin homology like domain family B member 2)
- RPL37A (ribosomal protein L37a)
- UBASH3B (ubiquitin associated and SH3 domain containing B)
- TANC2 (tetratricopeptide repeat, ankyrin repeat and coiled-coil containing 2)
- ZSWIM6 (zinc finger SWIM-type containing 6)
- SNX14 (sorting nexin 14)
- SMURF2 (SMAD specific E3 ubiquitin protein ligase 2)
- EXT1 (exostosin glycosyltransferase 1)
- COXFA4L3 (cytochrome c oxidase associated subunit FA4L3)
- EGR1 (early growth response 1)
- ZBTB20 (zinc finger and BTB domain containing 20)
- NF1 (neurofibromin 1)
- AGAP1 (ArfGAP with GTPase domain, ankyrin repeat and PH domain 1)
- MAP1B (microtubule associated protein 1B)
- CMIP (c-Maf inducing protein)
- ZMYND8 (zinc finger MYND-type containing 8)
- HIBADH (3-hydroxyisobutyrate dehydrogenase)
- COPA (coat protein complex I subunit alpha)
- CD44 (CD44 molecule (IN blood group))
- LGALS1 (galectin 1)
- MT1X (metallothionein 1X)
- NRG1 (neuregulin 1)
- RAB2A (RAB2A, member RAS oncogene family)
- NBEAL1 (neurobeachin like 1)
- LRRFIP1 (LRR binding FLII interacting protein 1)
- RPS21 (ribosomal protein S21)
- PTPRJ (protein tyrosine phosphatase receptor type J)
- MORF4L2 (mortality factor 4 like 2)
- NUMB (NUMB endocytic adaptor protein)
- NT5C2 (5'-nucleotidase, cytosolic II)
- MYO1E (myosin IE)
- IGFBP4 (insulin like growth factor binding protein 4)
- PPFIBP1 (PPFIB scaffold protein 1)
- FBXL2 (F-box and leucine rich repeat protein 2)
- DENND5B (DENN domain containing 5B)
